Gene list: ATP2A2
Species: Homo sapiens
Database: Harmonizome dataset CM4AI KOLF21J CRISPRi Gene Perturbation Atlas
Description: ATPase, Ca++ transporting, cardiac muscle, slow twitch 2. This gene encodes one of the SERCA Ca(2+)-ATPases, which are intracellular pumps located in the sarcoplasmic or endoplasmic reticula of muscle cells. This enzyme catalyzes the hydrolysis of ATP coupled with the translocation of calcium from the cytosol into the sarcoplasmic reticulum lumen, and is involved in regulation of the contraction/relaxation cycle. Mutations in this gene cause Darier-White disease, also known as keratosis follicularis, an autosomal dominant skin disorder characterized by loss of adhesion between epidermal cells and abnormal keratinization. Alternative splicing results in multiple transcript variants encoding different isoforms. [provided by RefSeq, Oct 2008] (NCBI Entrez Gene Database, 488)
Set type: gene perturbation
Association: gene-gene perturbation associations by differential expression of gene A following perturbation of gene B
Measurement: gene expression by RNA-seq

Increased expression (359):
RNF185, TMEM70, JAM2, SEPTIN8, RUNDC3B, BLZF1, COBLL1, LRRC23, ASS1, GRB7, THRB, IPPK, TRIM46, ZC2HC1C, AKR1E2, SLC16A7, MEIKIN, ABCC10, NHERF2, CACNA1D, UCHL5, ZDHHC1, CZIB, ABHD5, PAQR7,
SULF1, SRPX, CYP46A1, TRMT9B, PNMA2, MINAR1, PLXNA2, PXDNL, CCDC74A, SYNM, MRPL46, SPDYE21, CYP2A13, GPRIN3, GPRIN1, ABHD16A, GPR108, TBX19, PPP1R18, SLC25A42, SIRAL2, LRRIQ1, CXorf65, OPRD1, DAAM2,
BMP7, CORO2B, SPATA6L, IKZF3, XDH, THAP2, MAGEA4, GAA, NRXN2, PITPNM3, ATXN7L2, NSDHL, DUSP19, GMNN, DCUN1D3, NAGA, FCRL5, OGN, LEFTY2, SLC9C2, SUSD1, ZNF615, FGFR3, TRPV5, HAPLN4,
ARSI, ASPG, ORAI2, CCDC38, DPPA3, KCNJ6, ABCF3, ZBTB33, TMEM74, TRIM45, ESRRB, TCL1B, TFPI2, MTA2, SLC25A20, MOCS2, IL6ST-DT, FMO5, ASPNAT, COMMD8, NEURL4, XKR4, ZNF443, CD72, ADORA2A,
GPSM3, HSD11B1L, SYT10, ZC3H11C, CSF1, PDIK1L, GDF5, ITPRIP, GLP1R, UCMA, MAP2K5-DT, CHD9NB, CEP15, LOC124906010, DYNLT5, SPDYE12, PVALEF, TMEM272, PHETA2, LRATD1, REXO5, MINDY4, DNAAF4, B3GLCT, TNFRSF11A,
USP2, MTMR11, PHLDB3, E2F8, E2F2, ZNF177, ZNF597, KRTDAP, ST8SIA3, ECT2L, PIGO, KDM3A, GJA4, RETSAT, RNF14, ZC3H11A, ZNF18, LOC102723564, SEMA6C, CTBS, SLC35D1, NPIPB11, GLI4, NAIP, SEMA3B,
ZNF26, SLCO4A1, PARS2, ZNF578, TGFBR3L, TAB3, OR2AT4, ZBTB17, PGCKA1, IFIT1, PRB2, PEX6, ENPEP, LPXN, MAP3K15, CYP27C1, MYPOP, ZSCAN18, DVL2, TAC1, FBP2, FAM20C, CD52, ERCC4, MRAP,
PHF7, BAHCC1, CCDC181, THNSL2, PLAU, GAB3, NAP1L2, ARL10, OR3A2, FEZF1, TTYH2, CAV2, EID2B, FBXO32, FBXO36, DACT2, CCDC152, KCNK2, ABCG1, RHPN1, ZSCAN9, MROH8, NFATC2, ORM2, C4orf36,
RIMKLA, SLC25A31, NKX6-2, QPCT, NOTCH4, INSL3, MAGEL2, HFE, SERPINB4, NKAIN2, FBXO15, PDK2, CHST2, LYPD5, LYPD1, SNCG, PLLP, BMPER, NTF3, MUC4, GLTP, C2orf42, LRRC19, LRP3, TAPBPL,
MLXIPL, COL9A2, SMIM13, LRRC9, FCRLB, CHST1, PAPPA, MICB, NPY, EMC7, ZFP30, ANPEP, TCF15, TNMD, DNAH9, ZNF165, CAMK2N1, TTC38, EIF3CL, AGPAT3, AGBL2, DKK2, IDH3G, TMEM221, FAT4,
CYGB, AMPD2, MED8, DBNDD1, FBRS, DCST2, PVALB, ST8SIA6, OLFML2A, ANG, ZBBX, C10orf95, ZNF30, OR2H2, TNRC18, PLXND1, RHBDF1, COL5A3, MYL3, SULT1C4, DHODH, CD82, SNTG1, CHRM2, STARD5,
KCNH2, BSPRY, PTPN6, CKLF, ENTPD4, NCOA5, TMEM192, FILIP1, GOLGA2, CCDC51, CPT1A, CNTNAP5, PSMB6, RNF114, NMB, RGS9, MRC2, UACA, EIF2B5, CCDC93, CHMP4B, STIMATE, ZFYVE26, SACS, ATP5MJ,
FRMPD4, SLC27A6, EIF5A2, MIX23, FIRRM, PTRHD1, CADPS2, ATP5MC2, FAM219B, NIPA1, RUSC1, YTHDF2, CFAP95, TIMMDC1, SLC7A5, MID1, ATP5MC1, ALS2, BACC1, ADRM1, KIF27, MEX3D, HACD4, HPN, DFFB,
FAM43B, ZNF316, GCOM1, IPCEF1, SEC31B, SYT9, HYLS1, P3H3, L3HYPDH, DCLRE1B, RAI2, NBPF3, RNF212B, IFRD2, MEX3B, IGF1, FBXW9, TOE1, ALDOC, R3HCC1, NRIP2, CCDC15, ZNF799, HYPK, ADSS1,
MMP21, LAGE3, WHRN, RBMS1, EPB41L5, MYO6, PRKRIP1, CNOT6, BOD1L1

Decreased expression (215):
MCTS1, NKAP, PIGP, RFTN2, GTPBP8, MEMO1, TMEM67, ALG9, GPR161, PIGA, ZKSCAN4, RAB42, TRIM66, TBC1D13, CCDC9, CCDC3, ZSCAN1, CCDC125, ID4, ENDOD1, COL4A3, CCDC28B, RAPGEFL1, ZNF346, GORASP1,
SARS2, DDX28, TOR1A, B3GALNT1, ZNF488, SGPP1, GATB, WDTC1, PRMT8, VIPAS39, USP20, GALNT10, TSFM, ZBTB8B, PTPN23, AMT, GFER, L3MBTL4, PPP1R26, ACTR8, KLHDC7A, DIPK1A, GCNA, MIGA2, ZNF836,
HSCB, TRMT2A, POGLUT2, APH1B, CHST7, GSDMD, NOTCH2NLC, DCTN2, SLC5A6, HPS4, ZNF318, TRIP4, SYMPK, RWDD3, GRM4, ZDBF2, GASK1A, KIFBP, NDUFV2, HDAC4, GPATCH2, NOP16, FANCB, PLRG1, NUBPL,
ERLEC1, RILPL1, THBS4, RHEB, WDR73, VPS37A, RBM3, RPAP2, AFTPH, PACRGL, NALF1, SMYD4, MRPL35, PLEKHO1, CRY1, SLC6A8, SRGAP2, PRR12, MRPS31, TSLIG3A, SPRY1, SLC35B3, CRACR2B, CHST8, MYH14,
PA2G4, PICALM, PDE4DIP, ARHGEF4, ATF3, UNC45A, BCL7C, GCNT4, PKIG, DOCK7, GRM8, MIS12, SNURF, LMF2, TUBD1, TMEM53, RPGRIP1L, RAB39A, ABHD2, MPC2, XTBD1, DUSP12, SLC6A9, NYNRIN, QTRT1,
PCDHB2, NETO2, ANKRD23, CNTN4, RCCD1, GNS, CALCOCO2, LRRC7, RTL4, KBTBD2, NUDT14, ETFDH, COL9A1, MOSPD2, LFNG, DYNLT2B, POLB, TOM1L1, SCCPDH, VPS8, ABCD3, OXLD1, ATP6V0A1, GNB1, SEC61A2,
CNOT11, ZKSCAN8, CLIP1, TMEM94, ZNF579, MAPK8, PAQR5, RAB29, MAD2L1BP, PTEN, SUGP1, ACTR1A, TPCN2, PDCD2L, ARSG, MTG1, MCMBP, TMEM43, TRAK2, SEMA4A, SCARF2, ZC3H12C, EFR3B, SERPING1, DCTN6,
LRFN2, ELK4, KRABD2, BRF1, ATP1A3, FAM76A, LUZP2, GOPC, NLRX1, TLCD3A, KANSL2, SLF2, PGGT1B, ST6GALNAC6, TMEM8B, TSKU, TPRG1, DENND4A, ANKRD9, UQCC2, NOS1, GKAP1, COL6A2, ZNF12, ACD,
EXOSC5, PIAS4, STK10, SEC14L4, LDLRAP1, NUDT4, CNGA1, CPT1C, GK, GRIK5, MON1B, UBE3B, SPSB4, ZNF594, SRA1
